# CA-61-VV83_1uM

Organism: Homo sapiens
Source: Harmonizome dataset NIBR DRUG-seq U2OS MoA Box Gene Expression Profiles
Set type: drug perturbation
Association: gene-drug perturbation associations by differential expression of gene following drug perturbation
Measurement: gene expression by RNA-seq

Dose=1uM (Novartis)

Increased expression (3):
BUD31, RPL34, TIRAP
